Organism: Homo sapiens
Source: Harmonizome dataset NIBR DRUG-seq U2OS MoA Box Gene Expression Profiles
Set type: drug perturbation
Association: gene-drug perturbation associations by differential expression of gene following drug perturbation
Measurement: gene expression by RNA-seq

Increased expression (104):
GAPDH KISS1 MT2A RPL37 RPL35 ATP6V0B PGK1 MRPL13 ZP4 MMP9 GUK1 RPS15 RPL18A TMSB10 TPI1 RPL36 RPL28 TIMP1 CA9 HRNR RPS5 CST3 RPLP1 TGM2 RPL23
FAU FKBP1A FAM162A RPS21 MZT2A RPS10 RPL19 UBA52 EEF1D C19orf33 WDR54 PFDN5 RPS11 NOP53 P4HB CMTM3 SAA2 SERF2 RPS3 SLAMF9 RPLP2 RPL15 SDC4 ARPC1B CSNK2B
SSR4 DDTL MZT2B ITGB5 RPL13A HDAC5 RPS17 RPS16 RPL31 RPL38 IER3 CD63 CHPF SCG5 PPP1R14B ISG15 BIK STC1 NNMT RPS9 LDHA LINC02762 RPL8 TNIP1 ROMO1
MFAP5 SELENOM SLC2A3 FN1 RPS18 SPHK1 EFHD2 RSL24D1 ATP5MC2 TXNIP CTSB C5orf46 TAC4 RPS24 PLAUR RPL32 RPL18 S100A9 NUDT22 KRT15 NR4A1 RPL11 ABTB1 RPS13 LRRC8A
ZNF90 ARPC4-TTLL3 DDX41 IL18

Decreased expression (75):
DHRS2 HSPA1A TMSB4X TPM1 JPT1 CLDN4 HSPB1 TUBB4B EDN2 SNAPC1 ADGRG1 HNRNPAB VCP SRSF2 FKBP4 COL1A1 TRIM16 CTSL GSTM4 DNAJC5 KRT81 MCM3 LMAN2L PRDX1 FUS
BLMH ERBIN KRT75 PTMA REXO2 CRELD2 SUPT16H MRPL20 MLLT11 RUVBL1 BMS1 UCP2 TRA2B KRT80 ZC3H15 EIF2S1 HNRNPD WDR73 HNRNPA2B1 AMPH KPNB1 ILF2 COG2 UBL4A TUBB
HNRNPM PRPF19 ACKR3 MARCKSL1 CLPTM1L CPA4 MRPS7 KRT10 CRABP2 DNAJA1 CALB2 PCBP1 CCT3 ZNHIT2 MKI67 FSCN1 HSF2 LUC7L SMC4 RBM14-RBM4 MCM7 ZWINT ELMO2 SF3B2 CCT7

Set: AB-53-AW00_10uM
Dose=10uM, Deferasirox (Novartis, 214348)
Link: https://pubchem.ncbi.nlm.nih.gov/compound/214348
